CML - Chronic myeloid leukemia C0023473 human GSE4170 sample 4
Homo sapiens, Enrichr library Disease Perturbations from GEO

Study: GSE4170
Set type: genes differentially expressed in disease samples or models against controls
Resource: http://www.ncbi.nlm.nih.gov/geo/

Up-regulated or higher (441):
ITGAM, PRG2, LILRA3, BCL2A1, CHI3L1, COA1, OLR1, CAP1, VNN3P, TMCC3, LRP1, AZU1, LCN2, SLC35E4, ARPC5, FRMD3, TYROBP, VNN2, QPCT, CCR3, EPX, MYO16, CASC16, NEU3, TGFA,
RIPK4, FAM163A, RBM47, CHD7, CDH7, CRISP3, TMEM174, CHST15, HPR, RALGAPA2, TAS2R5, TRGC2, UCMA, LRRC4, VDR, NAV2, CT55, CERNA1, RNASE3, SORL1, PFKFB1, PYGL, KCNK15, MS4A3, AKR1D1,
LILRA5, SLC51A, GDAP1, CRP, SV2C, UGT2B17, SYNE1, TNFRSF1B, CETN1, ADH1A, WDFY3, CSN1S1, DKK3, MMP8, CLEC4A, CYTH1, PRAME, PLEKHO2, HSPA4L, ADORA2A, BRI3, MCEMP1, RCAN2, HCG_1806964, CA4,
PRTN3, ABTB1, IL18RAP, MNDA, TYMP, KLK5, ROGDI, SPEG, ANXA3, LCT, SLC26A7, LOC100129550, IFNB1, PMS2P4, FOXO1, AMPD3, FGL2, IGLV@, COL9A3, GPR65, AOC1, CAPG, ABCC9, FGFBP2, GPR160,
SVIL, NR2E1, OR3A1, IL4R, TBR1, CDA, HAL, LHFPL3, TREM1, MCTP1, PENK, CTSH, DEF8, RETN, CCDC8, RHBDL2, CCL4, DAPK2, FABP7, EHF, LGALS12, GPR34, OR2H2, DUSP16, QKI,
LOC100132455, LGALS3, BCL2L15, EGFLAM, PTPRN2, TENT5A, LILRA1, HS3ST4, TSPAN2, LOC146429, TACSTD2, IER3, MARCKS, GRN, APOBR, VRTN, LRRC49, TFCP2L1, CCL5, HHATL, MYOF, CYRIA, FABP1, GALNT3, BIK,
CEACAM6, LIN7A, GHRL, BMX, CFD, DUSP13B, THBS4, BEST2, SLC7A9, SH3BP5, TCP10L3, LITAF, DCX, NME8, ANG, NSG1, C5AR1, CEACAM7, PADI2, RPS6KA6, LPL, FMN1, CXCR2, NRK, CLDN5,
FUT4, EPYC, KIF5A, BMP5, FCAR, LOC151162, CST7, MANSC1, ALOX5, RAB27A, SORT1, TRPC6, ARHGEF10L, EVI2B, PFKFB4, MYOZ2, CYBA, IGFBP2, UGCG, NRCAM, LILRA2, PLXNA2, PIWIL4, PTPN5, TGM5,
SPSB1, NCF1, THEMIS2, SLC28A3, C1orf185, LOXL4, PTH2R, IGF2R, MID2, DIPK1C, GLT1D1, PRG3, GIMAP4, RASSF2, SIRPD, LCMT2, RFLNB, FCGRT, IL26, FLT4, KRT85, PRSS35, CDC42BPB, G6PD, SIPA1L1,
DTHD1, SERPINB10, ANKRD29, NPR3, STC2, CD68, MAP3K9, FBP1, ARSG, OR6M1, LSP1, CTSS, GCKR, IL6R, SAE1, CRACDL, SYNPO2, TNFAIP2, INHBA, CFHR4, MAP1B, ZBBX, TNFRSF10C, TMEM255B, AQP9,
RGS2, PLAUR, BMPR1B, SV2B, KCNQ1, LOC202451, DEFB1, SLC2A5, MYF6, MPZL3, PLA2R1, GPAT3, MS4A5, STX3, PID1, CYSTM1, CLTRN, MTF1, DIP2C, VNN1, FPR1, SH3GL3, WWC1, MAP10, PGLYRP1,
HCAR3, ACSL1, SYNPO2L, MS4A14, RXRG, CCDC39, PALMD, CSPG4, CD24, PILRA, PNMA8A, FMOD, CPNE3, NKX2-5, OTULINL, HEY1, RTN3, FMO2, FAM107B, PLXNB3, LRRK2, NCF4, CFP, KRT23, CEACAM8,
LOC284998, TMEM45B, VASP, HP, EPHA7, KCNJ15, IBTK, EVI2A, IL10RA, TP63, NPTN, FUT8, PKP3, GGTA1, CRIPTO, TRPM3, PLEKHG3, CLTCL1, KDELR3, MB21D2, OSTM1, PITPNM1, FAM110C, S100A14, GBA3,
MPP3, TCN1, MS4A7, ANPEP, ACP3, LOC149837, SLC7A7, MOV10L1, APP, LMO4, PCOLCE2, CLC, CLEC5A, RNASE2, KRTDAP, PCSK6, LOC150166, TFF3, SCPEP1, LST1, SULT1B1, ENTPD1, PSTPIP1, DYSF, ALOX15,
EFNB1, MYD88, FGB, LOC120376, CYP39A1, SNN, SCLY, ARHGAP25, PPP2R2B, S1PR5, PLBD1, CMTM2, SYTL3, PON3, ARAP3, CD14, RSPO2, DMXL2, ZNF462, SUSD5, SLC15A4, ARHGAP24, TNFAIP6, SYNM, CYBB,
OLIG1, FCN1, LOC100128751, CSGALNACT1, MTARC2, IPCEF1, STOX2, CUEDC1, TARP, OLIG2, ALDH2, CD33, MME, FAM149A, SLC23A1, SLC1A2, S100A11, SLC49A4, S100A12, BRDT, C12orf42, PAPOLB, ZBTB7B, MYO1F, PPARGC1A,
BCL2L14, KCNE3, PPP1R18, GREB1, SLC2A2, PDE4C, DSEL, CORO2A, ANKRD55, LOC389023, TMEM51, TRIM36, RGS19, ROPN1L, ATP2B2, TNNT1, ARF1, PSG1, CCR1, DPYSL3, LGALSL, LOC728095, F5, IL1R2, PIP4P2,
OR1A1, RELN, LY6H, LOC221814, LOC100131506, PTGES, OPHN1, SH3RF3, OLFM4, MGAM, MSC, SLC15A3, LALBA, ISG20, CKAP4, HGD

Down-regulated or lower (159):
PDCD1LG2, EDNRB, SPTA1, KLHL15, LMO7, LHFPL1, KIR2DL1, TUBB1, KLRC4, HEMGN, GALNT15, SEC14L5, IL7, POPDC1, GAS6, PIF1, LOC646548, GPR55, FKBP5, SLC35F2, ADAM28, PSG7, FN1, CNGA1, ADAMTS2,
CENPE, MLF1, XK, PNMT, EPB41L4A-AS1, DUSP4, CCDC197, TSPAN13, RGS22, DDN, SLCO1B1, CBLC, RAB17, ACTN1, PCDHB4, GSTM3, MAML3, KCNE5, MOCOS, HSPH1, RNF212, CDKL2, RHD, RCC1L, CFI,
CA2, DLL1, NEFH, GRIP1, MUSK, SALL1, KLK4, ABCA9, DMRT3, KEL, IRX1, ATP8A2, FLJ20444, GKN1, DNTT, EMCN, SGCE, SCARA5, ESRG, RGS16, DYNC1I1, LOC100128416, IRF8, RP13-401N8.2, LOC283624,
TIPARP, CSRP2, PRICKLE2, PSD2, FOSB, LOC116236, H4C7, NUP62CL, CXADR, EPCAM, CAPSL, PPP2R3A, RGS1, CLCF1, APOB, ZNF10, CTSE, CCN1, APOBEC1, TRIM61, ATF3, L1TD1, SELENOP, ABCB1, HSPA5,
FAM234B, SLC30A1, DNAJB1, EIF1AY, PPP1R1A, LOC63920, TAMALIN, BLNK, MT1G, RFESD, TUBB2A, TEX14, EYA4, ARL9, HS3ST2, EREG, PRKD1, SLAIN1, TMEFF2, SYN1, DNAJC27, LOC645227, HTR1F, TSPYL2, ADD2,
PPAT, RHCE, FLT3, PLGLB1, EXOSC6, RHAG, H2AC25, MAFF, RGPD1, IQCF2, RAB23, LOC400642, CA14, C8orf44, PTPRG, IL1RAPL1, ZGRF1, DDX43, RARRES1, GAD1, NAB1, TSC22D3, MYO5C, DKFZP566F0947, MAP3K6,
NDST3, LYAR, ZNF202, CPED1, BMP15, KLF9, GATA6, PLA2G2A, NMU
